GSE242333 0 V 3 SORAFENIB HUMAN
Homo sapiens, Enrichr library RummaGEO DrugPerturbations 2025

Study: GSE242333
Set type: genes differentially expressed after treatment with a drug or compound
Resource: https://rummageo.com/

Up-regulated or higher (369):
NUTF2, SLC35B1, SERPINF2, ATP2B4, FAM107B, FSTL3, WIPI2, HPX, FEM1B, AMBP, KDELR2, IL32, XPOT, NAP1L1, SDC2, OSBPL6, GPR176, MPC2, RPL13A, DUSP3, TMEM59, VAMP3, HACD2, RBBP9, STX12,
CLDN6, GSTP1, UXT, BZW1, PLPBP, SLC25A3, MSMO1, SCYL2, ATP6V1E1, ITPR2, GPC3, MTCH2, EEF1A1, MGAT4B, LPGAT1, ATF4, TNFRSF19, GET3, DPYSL3, TSC22D3, ADI1, RSL1D1, SAYSD1, KLC4, FAT3,
ATP11B, MRAS, SPSB1, FAM20C, F2RL1, IGSF3, SGK1, STAP2, SERPINA1, RNF103-CHMP3, FABP1, CLTA, SORD, IRF1, PCK2, HLA-A, CSDE1, SLC1A4, SLC38A1, SHROOM3, GLOD4, STX3, BLTP3A, FNIP1, ASNS,
SERPINF1, TTL, SLC25A6, RPS16, SEH1L, TOP6BL, PCCB, GATM, KLB, SNX33, TSEN15, NUBP2, TMEM230, HECW1, ASS1, GSG1L, AK4, TARS1, MRPS33, LRP3, SETD7, RAB11FIP4, CLIP1, RPL12, AHNAK,
SLC43A1, CLEC4M, UBA52, GYG2, PDHA1, VTN, PHGDH, ACSM3, IRAK2, EXT2, AKR1D1, OR2I1, GET4, GCH1, TAS2R4, DPP7, HES4, EZR, ACSS2, PLPP3, GPX4, FGG, SOCS2, RFTN1, SLC7A7,
AKAP7, RPL30, PEBP1, AJUBA, ALDH1A1, WDFY1, TMBIM6, LAD1, NDUFS7, RRAGD, MAOB, ANKRD13A, GALNT1, LZTS3, PHB2, LRRN3, RPLP0, PSMA7, KIF20B, IDH1, PSAT1, MKNK2, ZBTB33, DHCR24, FAM32A,
ATP6V1B2, TENT5C, GRID1, MYO1B, WNK3, GUK1, EIF5, MIPEP, PARP4, SARS1, GPC6, BBC3, ALDH2, TEX2, REEP6, TAB3, ASAH1, CHAC1, HTATIP2, FTL, PEPD, DNAJC10, B2M, DENND4C, EIF4B,
MRS2, NOA1, RPL19, BLOC1S1, DGAT2, NDUFS8, NREP, SLC3A2, RASSF4, TALDO1, EIF3C, SQSTM1, ZFYVE19, DTD2, VPS13C, UBL3, XPO5, EIF6, WBP1L, EPPK1, SLC22A3, RPS27, GNS, APOE, EIF4G2,
HGSNAT, HMGCS1, MTHFD2, TM4SF1, TBC1D9, CD59, ABHD2, RPL18A, HSPA9, CD63, CASK, DAZAP2, PMEPA1, EGFL7, ACAA1, ATP6AP1, TPM1, AGXT, CORO1B, RAB3C, ATP5F1B, MMP14, RPL37A, SEPHS2, DESI2,
EFR3A, NDUFB2, PSPH, PRDX3, APOC3, PRODH, PKIG, ADSL, MAP2K6, TNFRSF9, ABLIM1, PLPPR1, RPL15, FAM151A, SSR4, DHX9, SEPTIN2, TMEM254, UQCRQ, ITPA, GPX1, GHITM, RAPGEF1, CDH6, PSME2,
KRT19, SEPTIN11, GLYAT, RAMAC, CYP51A1, TAGLN2, APOC1, PLXNC1, SERPINA5, SDC4, MBNL3, COL5A2, ADCY10, TES, UGDH, PEF1, ADISSP, SCN9A, TNFAIP3, RPS5, CAVIN2, LDHC, LAMTOR1, ATMIN, NIPSNAP1,
ELOVL2, LONRF1, TTC39C, ROBO1, MAGT1, FGB, PRLR, SPSB4, SAE1, KCNJ8, PHLDB2, ITPKA, WARS1, ADAR, FRS2, LRRC28, ZNHIT1, GLB1, CAB39, TF, TRIM69, VPS26A, NR5A2, CPVL, COX8A,
IGDCC3, LMAN2, FOXD4, TSSK2, MXRA8, MAPK1, ELOVL5, ZSCAN2, LMBR1, ZCCHC2, ANXA3, HAX1, CYP3A7-CYP3A51P, RPS8, LPIN1, LRP12, PPP4R1, SCAMP5, AARS1, EPRS1, ANKS1B, SERPINA6, RPL10A, CNOT7, SH3KBP1,
CHORDC1, HABP2, TRIM16, ROMO1, APH1A, DTNA, ABCC2, SYNGR2, APOA1, NDUFB8, PMEL, KLHL13, FLCN, SNTA1, EIF4EBP1, RHOU, HSPBP1, ARFGEF2, ATP5PO, SFXN5, PSMB4, ALDH4A1, S100A10, ERG28, NPNT,
KPNA3, CLSTN3, UBD, CHMP4B, GPRC5B, ENSA, COMMD7, GLMP, INHBE, GSTA1, ATRAID, A1CF, BOD1, PHLDA1, NCF2, NARS1, TMEM97, JAK1, TUBA1A

Down-regulated or lower (448):
ABCC1, ACAD9, ACOD1, ACP2, ACSL3, ACTG1, ACTG2, ACTN1, ACVR2B, ADGRE5, AGFG2, AHCYL1, AMH, ANKFY1, ANKS1A, ANLN, ANP32E, ANXA1, APP, ARHGAP18, ARHGEF17, ARHGEF2, ARHGEF7, ARID3A, ARID4B,
ARSF, ASPM, ASPNAT, ATAD2, ATG16L2, ATP2A2, ATP2B4, AURKB, BAG6, BAZ2A, BBX, BCAM, BCAR1, BCL2L1, BCLAF3, BCOR, BICC1, BMP2, BMP4, BNIP3, BNIP3L, BPNT2, BRAT1, BRDT, C1D,
C2orf69, C5, CA9, CALU, CASP8AP2, CCDC68, CCL20, CCN2, CCND1, CD24, CD276, CDC6, CEACAM1, CECR2, CELSR1, CEMIP2, CENPE, CFH, CFHR1, CHD4, CKAP2, CKB, CLPTM1, CLSTN1, COL12A1,
COL14A1, COL27A1, CP, CPOX, CRABP2, CRAT, CRIM1, CTDSPL, CUL9, CXCL1, CYB5R3, CYP26B1, DCAF7, DDR1, DEK, DENND4A, DENND4B, DGCR2, DHX37, DIAPH1, DKK1, DNAJB6, DNMT1, DPF2, DPY19L3,
DPYSL2, DRAM1, DUSP4, DUSP6, ECE1, ECT2, EMILIN3, EML4, ENTREP3, EPB41L2, EPHA2, ERCC2, ERMP1, ERO1A, ERRFI1, ESPL1, ETV1, ETV4, ETV5, FAM114A1, FAM168A, FAM184A, FAM234A, FANCM, FASN,
FBLN1, FHIP2B, FKBP5, FLNC, FN1, FOXA2, FOXO1, FSCN1, FUS, GABRB2, GABRE, GALT, GAS2L3, GATD1, GGT7, GJA1, GLCCI1, GNG12, GNL3, GNPDA1, GOT2, GRID2, GTSE1, H2BC12, H4C15,
HAT1, HCFC1, HDLBP, HEG1, HERC2, HMGA1, HMGA2, HNMT, HNRNPA2B1, HNRNPD, HPGD, HS2ST1, HSP90B1, HSPG2, ICAM1, IER3, IGF1R, IGF2BP1, IGFBP3, IGFBP4, IKBIP, IL23R, ILF3, INF2, INTS1,
IPO4, ITGA2, ITGA5, ITGB1, ITGB5, IVNS1ABP, JAG1, KAT2A, KDM2A, KDM3A, KDM3B, KDM5B, KHDRBS1, KIF11, KIF18B, KIF20B, KMT2C, KPNB1, KRT23, KSR1, LAMA5, LAMB1, LARP1, LAYN, LDLR,
LDLRAP1, LEO1, LETM1, LGALS12, LGI4, LIMK2, LIN28A, LIN28B, LITAF, LMNB2, LOX, LRP10, LRP5, LRP8, LTBR, LUM, MAFG, MAN1A1, MAP3K9, MAP4, MAPK13, MARCHF7, MATN3, MBOAT7, MCM5,
MCM8, MDC1, MDH2, MDN1, MED15, MGAT5, MIS18BP1, MKI67, MMAB, MMD, MMP12, MMS22L, MOV10, MPHOSPH9, MSH5, MUSK, MYCN, NAALAD2, NASP, NAV3, NCAPD2, NCAPG, NECTIN2, NEDD9, NES,
NF2, NFE2L3, NID2, NIPA1, NLGN2, NOL6, NOTCH3, NPAS2, NPIPB13, NPIPB15, NPTN, NSD2, NSD3, NTS, NUP188, NUP210, OBSL1, P3H3, P4HA1, PAQR9, PCBP1, PCDHGA10, PCNX3, PCOLCE2, PCSK9,
PDE3A, PDE4B, PDE4D, PDGFC, PDIA3, PDK3, PDPK1, PELP1, PFKFB4, PFKL, PGAM4, PGM1, PGRMC2, PHF12, PHF13, PHKA2, PI4KA, PIAS1, PIGT, PIGZ, PILRB, PITRM1, PLA2R1, PLEKHH2, PLK1,
PLK3, PLOD1, PLXNB1, PLXND1, PNPLA6, PODN, POFUT2, POLGARF, POTEF, POU2F1, PPME1, PPP1R10, PPP3CA, PRKAA1, PRKCSH, PROC, PROX1, PRPF19, PRPF8, PRR11, PRRC2A, PSMD2, PSME4, PSMF1, PTBP1,
PTGES2, PTPRM, PXDN, RAB8B, RAD54L, RASSF9, RBMS1, RCC2, RDX, RGL3, RGS16, RGS3, RNF10, RNF149, RPAP1, RUMY1, RUSC2, SACK1E, SEC16A, SEC24D, SEMA6A, SERPINE1, SFPQ, SGK3, SGO2,
SHC1, SIN3A, SKA2, SKIC2, SLC13A3, SLC17A9, SLC19A1, SLC1A3, SLC25A11, SLC2A1, SLC35E1, SLC38A2, SLC43A3, SLC4A11, SLC52A3, SLC5A3, SLC6A6, SLC9A1, SLCO1B3, SMARCA1, SMARCA4, SMARCC1, SMC4, SMPD4, SMTN,
SON, SOX13, SP4, SPRED1, SPRED2, SPRY1, SPRY2, SPRY4, SREBF1, SRPRA, SRRD, SSTR2, ST14, ST3GAL6, STIM1, STK26, SUMF2, SVEP1, SYCP2, SZT2, TACC1, TACC3, TCAF1, TCIM, TELO2,
TFG, TFPI, TGFBR2, THBS1, TINAGL1, TKT, TMBIM1, TMC6, TMCC1, TMEM109, TMEM214, TMEM263, TNS1, TNS3, TOP2A, TOP3B, TP53, TRIM28, TRMT2A, TRNP1, TRPC4, TSC22D2, TSHZ2, TSPAN14, TTYH3,
TUBA4A, UBALD2, UBFD1, USP22, VAPB, VARS1, VCAN, VDAC2, VGLL3, WBP11, WBP2, WDR26, WDR62, WRN, WSB1, YAP1, YY1, ZFAND5, ZFP36, ZGRF1, ZNF253, ZNF281, ZNF703
